CPC019 MCF7 6H-BRD-K23931216-10.0
Homo sapiens, Enrichr library LINCS L1000 Chem Pert

Set type: genes differentially expressed after treatment with a drug or compound
Resource: https://clue.io/

Up-regulated or higher (52):
- ITGA4 (integrin subunit alpha 4)
- NR0B1 (nuclear receptor subfamily 0 group B member 1)
- AQP8 (aquaporin 8)
- WASHC3 (WASH complex subunit 3)
- CLU (clusterin)
- CD53 (CD53 molecule)
- ZWILCH (zwilch kinetochore protein)
- DKFZP434A062 (uncharacterized LOC26102)
- EPOR (erythropoietin receptor)
- ZNHIT3 (zinc finger HIT-type containing 3)
- ASRGL1 (asparaginase and isoaspartyl peptidase 1)
- AURKA (aurora kinase A)
- MTCL1 (microtubule crosslinking factor 1)
- IGF1R (insulin like growth factor 1 receptor)
- ENSA (endosulfine alpha)
- ZNRF4 (zinc and ring finger 4)
- KIAA0485
- CA5BP1 (carbonic anhydrase 5B pseudogene 1)
- PRY (PTPN13 like Y-linked)
- AKAP13 (A-kinase anchoring protein 13)
- ARID4B (AT-rich interaction domain 4B)
- CD47 (CD47 molecule)
- ZXDB (zinc finger X-linked duplicated B)
- ZYX (zyxin)
- ZNF787 (zinc finger protein 787)
- ZSCAN5A (zinc finger and SCAN domain containing 5A)
- KRT84 (keratin 84)
- PYGL (glycogen phosphorylase L)
- GTF2H2B (general transcription factor IIH subunit 2B (pseudogene))
- ADCY2 (adenylate cyclase 2)
- ASAH1 (N-acylsphingosine amidohydrolase 1)
- AGO2 (argonaute RISC catalytic component 2)
- DRD1 (dopamine receptor D1)
- MBNL1 (muscleblind like splicing regulator 1)
- CBLL1 (Cbl proto-oncogene like 1)
- ZSWIM1 (zinc finger SWIM-type containing 1)
- ZXDC (ZXD family zinc finger C)
- LOC100505650
- ZRSR2 (zinc finger CCCH-type, RNA binding motif and serine/arginine rich 2)
- SLC27A3 (solute carrier family 27 member 3)
- NR0B2 (nuclear receptor subfamily 0 group B member 2)
- MMP1 (matrix metallopeptidase 1)
- MELK (maternal embryonic leucine zipper kinase)
- REX1BD (required for excision 1-B domain containing)
- APOE (apolipoprotein E)
- FSD1 (fibronectin type III and SPRY domain containing 1)
- MIA2 (MIA SH3 domain ER export factor 2)
- AQP1 (aquaporin 1 (Colton blood group))
- AFF3 (ALF transcription elongation factor 3)
- ZWINT (ZW10 interacting kinetochore protein)
- PPAT (phosphoribosyl pyrophosphate amidotransferase)
- ZNF10 (zinc finger protein 10)

Down-regulated or lower (31):
CCT8L2, DYRK1B, ASAP2, ARHGAP25, TCF12, DNAJC6, CCL17, APOOL, ASF1B, ADA, GM2A, ACO2, ID4, CASP3, AKR1C1, HNRNPH2, APOC4, CDC14A, HBS1L, MPP3, ADARB1, GULP1, RADX, DIMT1, ZNF451,
ASGR2, XPO7, BMP7, FBXW10B, HSPA1L, PTGDR
